# GSE94849 1 V 5 PINOMETOSTAT HUMAN

Organism: Homo sapiens
Source: Enrichr library RummaGEO DrugPerturbations 2025
Set type: genes differentially expressed after treatment with a drug or compound
Resource: https://rummageo.com/

Up-regulated or higher (713):
NR2F2, CTSH, ETV1, BCO2, ANKRD44, FNDC3B, ZBTB38, PNMA6A, CR1, PILRA, SLC31A2, PPARGC1B, STARD8, TM6SF1, TCN1, RDH13, RNASET2, GPR158, SLC8A1, DDIT4L, ATP6V0A1, KIF21A, VSIR, IL18R1, RGS18,
SEMA6B, MXD1, TMTC1, C3orf62, PALLD, SULF2, FCGR2B, HCK, LRRC74A, OTULINL, RAPH1, F13A1, SDC3, CLEC10A, IRF8, BTNL8, SPOCK1, GHRL, CACNA1E, GATA2, SKIL, EPB41L3, ANTXR2, TBC1D30, PPFIBP2,
SH3RF1, TBL1X, PTPN12, ANXA3, PRKD2, TMEM158, MOCS1, CCDC125, UPK3B, ADCY1, CKAP4, NHSL2, VPS37C, RGCC, CCDC30, ARHGAP24, PCLO, DYNLT5, ZNF385A, SSTR2, BHLHE41, FYN, BEX2, FGL2, SAMHD1,
TAF4B, MAFB, GJB2, EXD2, CFP, OSBPL1A, WDFY3, BPI, SBF2, ZFP57, CXCL16, CASP1, AKR1C1, ENC1, BMX, HPGD, CACNA2D3, BCL2A1, CSTA, ITM2C, LPAR1, DNAJA4, PCDHA4, MYO1E, SEMA3C,
METRNL, ZNF577, GSAP, ITGB5, AHNAK, INKA2, ITGA7, INPP4B, HGSNAT, PLXDC2, SLC2A9, SLC20A1, ADGRE2, UPB1, ABCA5, ASPH, BMERB1, CXCL3, AAK1, VSIG4, FCHO2, ARHGAP26, DHX57, CSF2RA, MB21D2,
PLPPR3, PTPRU, SIRPA, PCCA, STXBP5, TSPAN15, ANKDD1A, PTAFR, NBPF10, DAPK2, CD93, SLC12A6, HPCAL1, SLCO1B1, RASAL2, SOBP, TP53I11, FFAR4, IL6R, PLD3, GOLGA7B, VNN1, IL18RAP, DRAM1, TTLL3,
APLP2, HTRA1, CYP19A1, RGPD5, CAPRIN2, IBSP, CORO2A, MS4A4E, IPCEF1, CNTLN, SFTPA2, SLC25A13, PKP4, KRT86, SFMBT2, ART3, NBPF11, PIWIL4, TACC1, FCN1, OLR1, TGM3, NKX3-1, EPN2, SMIM10L2B,
PRKCB, HNRNPLL, SLC11A1, KLHL29, HAVCR2, LAMB3, PTGFRN, KCNH4, TNS3, EMILIN2, CHI3L1, NPL, RGPD8, EVI5, PPM1L, RNF130, CARD19, SYTL3, MCOLN1, ADORA3, DEFB1, SERTM2, MTMR11, CTSA, ULK2,
VWDE, S100A6, PCNX2, PIK3CB, ATG7, NAV3, ADAMTS5, MAP10, LTF, CHST2, LRP1B, BAMBI, HPSE, ENPP4, KRT37, KREMEN1, TWIST2, KLF7, FBXL13, CDCP1, CYB5R2, GK5, RASGRP3, TMIGD3, SRGAP1,
MYH11, TBC1D12, AFF2, RAI14, IRAK2, TIMP3, NINJ1, VDR, NTRK3, EN2, VPS8, DSE, ZNF334, STX11, CEACAM1, SIGLEC7, PVR, SASH1, DLX5, ITLN1, CLTCL1, ASIC2, ALDH1A2, HMGA2, PRTN3,
LOXL3, THEMIS2, KRT32, SEMA4A, TACR1, RNASE3, KIAA0513, C1orf162, JAKMIP2, AOAH, PPARG, PLEKHH1, SIPA1L2, CAPN2, YTHDC2, SNX20, LRRK2, ZNF841, BIN2, CFAP70, TMTC2, HRH4, MRAS, SPECC1, C5AR1,
PTGS2, MPZ, ZCCHC24, SEPTIN10, CADM1, CSGALNACT2, MGLL, RBM47, ADGRL2, TMOD2, CXXC1, CYP4F3, FAM90A24, DNASE1, ADAMTSL3, SLC25A37, TSPEAR, ZNF516, SLC51A, OR13A1, NQO2, IGF1R, ADARB1, NLRC4, ACVRL1,
VASH1, POU2F2, SIRPB2, REPS2, MCTP1, CEBPE, MEIKIN, SYNE1, CRISPLD2, ALS2, VPS13B, ZNF445, DGAT2, GPR84, SYCP2L, FAM135B, CD1E, IVNS1ABP, AMPD3, ADCY8, LIN7A, HIPK2, FHIP1A, CTTNBP2, DHRS9,
FAM13A, TESPA1, PEAK1, CMIP, ZNF618, GRAMD1B, HAL, KLF3, CYFIP1, FGD4, MAP3K21, TXNRD3, THBD, DST, IRAG1, ADGRA3, CPEB4, SLC37A2, MAP3K5, TANC2, MTUS1, IL1B, MAML3, SLAMF8, CCL2,
FAN1, RET, PLPP2, NUDT19, MYOF, HLA-DRB4, GLIPR2, IGSF6, ABCA1, BEST1, SLC1A3, MMP8, DPEP2, LILRA6, SATB2, VWA5A, XDH, CTNND1, CYP2S1, MAF, SCO2, PRSS21, KCNC4, GALNT11, GAS6,
MS4A14, ZMYND15, XAGE1A, LMNA, CLEC4D, PECAM1, EXOC6B, CTBP2, PLEK, ACD, OTUD7B, PLAUR, PCNX1, FAR2, DES, SHTN1, TNFSF13, TMEM71, SLC47A1, TLR2, RASSF4, RIN2, MAPK14, LIPG, PFKFB2,
DYRK4, FN1, P2RY6, TET2, PPP1R12B, RHEX, PTTG2, PON2, TOX2, AKR1E2, ALDH3B1, ZNF804A, SSBP3, GCNT2, BHLHE22, NFAT5, EPHB2, SLC38A1, TNFRSF1B, ANKH, ERC2, SLC22A15, ZNF175, MEFV, DYNC2H1,
PAQR5, DTNA, SPIRE1, KCNQ3, TENT5A, TCP11L2, STEAP4, LYST, CD33, PDXK, DOCK5, FCGR2A, FCRL1, P2RY12, CSF1R, NID1, SLC26A8, ADAP2, SPEF2, PLCB1, TGFBI, NOTCH2, BIVM, SLC24A4, SRGAP2,
LILRA1, NRP1, TSHZ3, CD276, PGA3, LRRC25, SSH1, OLIG2, UPP1, MSR1, MBOAT7, MSRA, CDK20, LRMDA, SYNPO2, SYNJ1, PLA2G4A, SLC6A6, VCAN, SUSD1, SQOR, NWD1, SLC36A1, JAG1, MS4A6A,
LYPD8, BMP2, ATP6V1B2, CCND1, SOX13, PLAC8, OSCAR, KCNH7, UBE2E3, GFI1, CAPN3, LPL, CA2, ENTPD7, FCAR, TSPAN32, SFXN5, PPL, PSTPIP2, SLC9A9, IRS2, CA8, CD244, ITGA2, PHF21A,
TNFRSF10C, SIRPB1, ONECUT2, ATXN1, LHFPL2, SLC22A5, NEB, CLIP4, FAM90A11, WDFY2, ABCA13, NLGN3, CFLAR, MCEMP1, ARHGAP31, PTPMT1, SLC46A1, MITF, BLTP1, GATA6, ZNF544, VNN2, TINAGL1, GBGT1, LRP12,
GPC5, WDR11, JDP2, SPDYE16, NCF2, TNFRSF21, KCTD3, FCRLB, NPBWR1, HSPA4L, PTPN13, IRAK3, DDX60L, ENTPD1, OLAH, APAF1, CEACAM8, MYT1, TLR6, ARRB1, CDK14, HMOX1, MYO5A, SLCO3A1, TNIK,
SORL1, PGPEP1, PRKCD, GPR27, ANOS1, DNER, PRDM5, COL13A1, GLIS3, RALGAPA1, PRDM8, LACC1, RASGRP4, FBN2, C19orf38, PRDM1, RAB11FIP1, C3, CNTNAP3, HDX, MICAL2, DOCK4, NCOA1, PELI3, CD1D,
DBNL, RNASE2, LFNG, SARM1, RPS6KC1, SMC1B, CPLX2, ACP3, DHRS3, ZNF239, DCHS1, NACC2, FOXQ1, ANKRD34B, CLCF1, ITPRIPL2, PPFIA2, CSGALNACT1, C5AR2, WWC2, SLC49A3, COQ2, NAIP, POM121, KCNE3,
PGAP1, RBP4, LRG1, THEM4, PCDHB16, AZU1, GALNS, NFKBIZ, CMKLR1, KCNE1, PXDC1, PCSK6, SDC2, KRT23, ASAP1, TBC1D9, FRY, MAP4K3, CXCL1, SEPSECS, PID1, SPATS2L, CROT, TRIB1, NR6A1,
ITGA1, ZNF438, SCN4B, HOMER1, PTGER4, PDLIM4, MAPK10, ACAD9, LTBP1, SYT17, BCAR1, NUDT12, DPYD, SLC25A27, TREM2, F5, PTPRJ, JHY, RPP25, OLFML2B, PLBD1, NEO1, CEBPA, ITSN1, IL10RA,
PYGL, SH3KBP1, FMNL2, OVCH1, CD300LB, C1QC, NDRG2, TBC1D2B, SUSD6, CACNA2D4, ASPNAT, ITPR2, NPHP3, GGT1, ITPRIP, RAB7B, ASB13, ASRGL1, FYB1, RETN, NBPF14, H1-0, PLEKHA5, MGAM2, CR1L,
PHLDA1, RFLNB, TGM2, CPPED1, PRKCA, ATP8B4, NFAM1, PRKCSH, C11orf21, MTSS1, GP6, CDR2L, SLC22A3, GALM, DNAAF11, SIGLEC14, RYK, DMXL2, ACVR2A, ALKBH3, POMZP3, RALGAPA2, CARD6, P2RY2, NIBAN1,
GDA, SIGLEC16, UNC13D, SCIMP, B3GNT8, SH2D4A, MGAM, CLMN, NAB1, MYCL, FHDC1, RTN1, ZNF532

Down-regulated or lower (902):
AASDHPPT, AASS, ABHD17B, ACAA2, ACBD3, ACSS1, ACTG1, ADA, ADAM23, ADD2, ADD3, ADO, AFF1, AFF3, AGPS, AHSA1, AKAP12, AKR7A2, ALDH18A1, ALDH5A1, ALDH9A1, ALDOC, ALKBH8, AMOTL1, ANKRD28,
ANO6, ANP32A, ANXA2, APCDD1, APOL3, APOL6, APOLD1, ARHGAP11A, ARHGAP5, ARHGDIB, ARHGEF12, ARHGEF6, ARID2, ARID5B, ARL11, ARL2BP, ARLN, ARPC3, ARPP21, ASF1B, ATF4, ATL1, ATL3, ATP5F1A, ATP5F1B,
ATP5MC2, ATP5MC3, ATP5MG, ATP5PO, ATP6V1F, ATP6V1G1, ATP8A1, BACH2, BANK1, BBX, BCAS2, BCAT1, BCL7A, BCLAF1, BIRC5, BLM, BLNK, BLOC1S5, BNIP2, BTN2A2, BTN3A2, BTN3A3, BUB1, BUB3, BZW1,
BZW2, C12orf75, C1GALT1C1, C1QBP, C21orf91, CAAP1, CALM2, CAMK2D, CAPNS1, CAPRIN1, CARHSP1, CARNMT1, CASP7, CBFB, CBX1, CBX2, CBX3, CCDC69, CCN2, CCNA1, CCNA2, CCNB1, CCNB1IP1, CCNB2, CCND3,
CCNG1, CCT2, CCT4, CCT5, CCT6A, CCT7, CCT8, CD19, CD24, CD2AP, CD38, CD40, CD52, CD59, CD74, CD99, CDC20, CDCA7, CDCA8, CDK2, CDK6, CDKN1B, CDKN2A, CEBPZOS, CENPF,
CEP55, CEP57, CEP78, CFAP97, CGGBP1, CHCHD2, CHEK1, CHI3L2, CHPF, CIPC, CKAP2, CKAP5, CKS1B, CKS2, CLEC2D, CLIC1, CLNS1A, CMAS, CNBP, CNKSR3, COIL, COL19A1, COMMD3-BMI1, COMMD6, COX5A,
COX6B1, COX6C, COX7C, CPSF6, CRIM1, CRKL, CRTAC1, CRYBG1, CRYBG3, CSE1L, CSTF2T, CTNNAL1, CUL1, CXCR4, CYCS, DAAM1, DAD1, DARS1, DAZAP2, DBI, DCAF13, DCAF16, DCK, DDOST, DDX18,
DDX47, DDX56, DEK, DERL3, DHCR24, DHCR7, DHX15, DHX40, DHX9, DKC1, DLAT, DLGAP5, DMAC1, DNAJA1, DNAJB1, DNAJC1, DNAJC5, DNAJC8, DYNLL1, E2F2, EBF1, ECH1, EEF1A1, EEF1B2, EEF1G,
EEF2, EFNB2, EGLN1, EID1, EIF2B1, EIF2S1, EIF2S2, EIF2S3, EIF3D, EIF3F, EIF3H, EIF3L, EIF3M, EIF4A1, EIF4A3, EIF4B, EIF4G2, EIF5, EIPR1, ELL3, ELOF1, EMP3, ENO1, EPB41L2, EPRS1,
ERAP2, ERGIC1, ERH, ERMP1, ERP29, ESYT2, EWSR1, EZH2, EZR, F2RL3, FADS2, FAM117B, FAM32A, FAM3C, FAU, FBXW11, FCRLA, FDFT1, FGD5, FLT3, FNBP1, FOCAD, FOXO1, FOXP1, G3BP1,
G3BP2, GABARAPL2, GALNT2, GAPDH, GBE1, GBP4, GCSAM, GDI2, GEMIN5, GFPT1, GLDC, GNA13, GNAI3, GNL3, GOLGA8N, GOPC, GPN1, GRAP, GRID1, GRK3, GRSF1, GSDME, GSPT1, GSTP1, GUCD1,
GUCY1A1, GYPC, H1-2, H1-3, H1-4, H1-5, H2AC11, H2AC12, H2AC14, H2AC21, H2AC4, H2AC6, H2AC7, H2AZ1, H2BC11, H2BC12, H2BC13, H2BC14, H2BC15, H2BC17, H2BC18, H2BC21, H2BC26, H2BC4, H2BC5,
H2BC9, H3-3B, H3C7, H4C15, HASPIN, HDAC2, HDDC2, HDIP1, HEATR1, HHEX, HIC1, HIP1R, HIPK3, HIVEP2, HLA-A, HLA-B, HLA-DMA, HLA-DMB, HLA-DOA, HLA-DPA1, HLA-DQB2, HLA-DRA, HLA-DRB1, HLA-DRB3, HMCES,
HMGB1, HMGB2, HMGCR, HMGCS1, HMGN1, HMGN3, HMGN4, HNRNPA0, HNRNPA1, HNRNPC, HNRNPDL, HNRNPF, HNRNPK, HNRNPL, HNRNPR, HOXA10, HOXA11, HOXA5, HOXA7, HOXA9, HPS4, HSP90AA1, HSP90AB1, HSPA5, HSPA8,
HSPA9, HSPD1, HSPE1, HTR1F, HYLS1, IARS1, ICAM2, ID3, IDH2, IDI1, IER2, IFITM1, IFITM2, IGBP1, IGF2BP2, IGLL5, IKZF2, IL12RB2, IL7R, IMPDH2, INSIG1, IPO5, IPO7, IQGAP1, IRAG2,
IRF2, IRF2BP2, IRF4, ISM1, ITGA4, JADE3, JAK1, JMJD1C, JPT1, JPT2, JUP, KARS1, KCNA3, KCNJ2, KDM1A, KHDRBS1, KHNYN, KIAA1143, KIF20A, KIF2A, KLHL15, KLHL28, KLRK1, KPNA2, LANCL1,
LAP3, LARS1, LCK, LDHA, LDHB, LDHD, LDLRAP1, LEF1, LEMD3, LGALS1, LIX1L, LMNB1, LPIN1, LRIG1, LRRC59, LSM3, LTB, LY86, LYAR, LZTFL1, MAD2L1, MAD2L2, MAK16, MAN1A2, MAP3K1,
MAP3K20, MAPRE1, MARCHF7, MAT2A, MAT2B, MATR3, MCM4, MCM6, MCOLN2, MDH1, MED13L, MEF2C, MEIS1, MEX3C, MID1IP1, MMADHC, MMP12, MND1, MOAP1, MOGAT3, MPEG1, MPZL1, MRPL10, MRPL13, MRPL16,
MRPL51, MRPS18B, MRPS24, MRPS35, MSH2, MSH6, MSI2, MTAP, MTCL1, MTMR10, MTPN, MTR, MYB, MYH10, MYL12A, MYL12B, MYO18B, MYO6, MZB1, MZT1, NACA, NAP1L1, NCAPD2, NCOR2, NDRG4,
NDUFAB1, NDUFB4, NECTIN1, NEK2, NGLY1, NHP2, NIBAN3, NIFK, NIPSNAP1, NLGN4X, NLRP2B, NME2, NOB1, NOG, NOL11, NOLC1, NOP10, NOP53, NPM1, NPTX1, NRAS, NRIP1, NSA2, NUCKS1, NUDT21,
NUP153, NUP205, NUSAP1, OAS2, OSBPL8, OST4, OTUD1, PA2G4, PAFAH1B2, PAICS, PAIP2B, PALM2AKAP2, PALS2, PAN3, PARK7, PARP1, PATZ1, PAWR, PAX5, PBX3, PCDH9, PCDHGC3, PCNA, PDCD5, PDCL,
PDE4D, PDIA6, PDLIM1, PENK, PER3, PEX19, PGK1, PHB2, PHGDH, PHIP, PIK3CG, PLCH1, PLXNC1, PMAIP1, PNRC1, PNRC2, POLD2, POLE3, POLR1B, POLR2M, POMP, PPA1, PPARA, PPFIBP1, PPIA,
PPM1K, PPP1CA, PPP1R16B, PPP1R8, PPP2R1A, PPP3CA, PPP3CC, PRDM2, PRDX1, PRDX2, PRDX3, PRKCE, PRKCH, PRKCQ, PRMT5, PRPS1L1, PRPS2, PSAT1, PSIP1, PSMA2, PSMA4, PSMA6, PSMB8, PSMC2, PSMD14,
PSMD8, PTER, PTGES3, PTMA, PTPN1, PTTG1, PXK, QPRT, QRSL1, RAB11A, RAB33B, RACGAP1, RACK1, RAD23B, RAN, RANBP6, RANBP9, RASGRP1, RBM12, RBM15B, RBM18, RBM7, RBM8A, RBMX, RCBTB1,
RCSD1, REPS1, RFTN1, RFX5, RHEB, RHOA, RHOBTB3, RHOH, RIC1, RIMKLB, RIOX2, RITA1, RNF138, RNF5, RNF6, RNPS1, RPA3, RPF2, RPL10A, RPL11, RPL12, RPL13A, RPL14, RPL15, RPL17-C18orf32,
RPL18, RPL18A, RPL19, RPL21, RPL22, RPL23, RPL23A, RPL26, RPL27, RPL27A, RPL28, RPL29, RPL3, RPL30, RPL31, RPL32, RPL34, RPL35, RPL35A, RPL36, RPL36A, RPL36AL, RPL37, RPL37A, RPL38,
RPL39, RPL4, RPL41, RPL5, RPL6, RPL7, RPL7A, RPL8, RPLP0, RPLP2, RPS10, RPS11, RPS12, RPS13, RPS15, RPS15A, RPS17, RPS19, RPS2, RPS23, RPS24, RPS25, RPS26, RPS27, RPS27A,
RPS28, RPS29, RPS3, RPS4X, RPS5, RPS6, RPS7, RPS8, RPS9, RPSA, RRAGA, RRM1, RRM2, RSL1D1, RSL24D1, RTRAF, RUBCNL, RUNX2, SAP18, SARS1, SATB1, SCAF11, SCN3A, SEC14L2, SECISBP2,
SEH1L, SEPTIN6, SEPTIN9, SERBP1, SESTD1, SET, SF3B6, SHANK1, SHMT2, SIDT1, SINHCAF, SKAP2, SKIDA1, SLBP, SLC12A2, SLC16A1, SLC25A21, SLC25A3, SLC25A38, SLC25A5, SLC38A1, SLC39A14, SLC39A6, SLC39A8, SLC6A20,
SLFN5, SMAP1, SMARCA2, SMARCA5, SMARCE1, SMC3, SMIM26, SMIM29, SMIM3, SNCB, SNRPB, SNRPC, SNRPD3, SNU13, SNX5, SOD1, SOX4, SPATA9, SPNS1, SRP72, SRPK2, SRSF1, SRSF10, SRSF2, SRSF3,
SRSF6, SRSF7, SSB, SSBP2, SSR2, ST13, STAG2, STIM2, STMN1, STRBP, STT3B, STYX, SUMO2, SUPT16H, SUPT3H, SYCP2, SYF2, SYK, SYNCRIP, SYPL1, TAF7, TAGLN2, TAPT1, TARS1, TBCA,
TCAF1, TCEA1, TCF12, TCF7L1, TCF7L2, TCL1A, TCP1, TERT, TES, TGFBR2, TLE1, TLE5, TMEM106C, TMEM209, TMEM245, TMEM256, TMEM258, TMEM263, TMEM64, TMEM97, TMSB10, TMSB4X, TMX1, TNFAIP8, TNFRSF13C,
TOMM6, TOMM7, TOP2A, TOP2B, TOX4, TP53, TP53RK, TPD52, TPI1, TPM4, TPP2, TPX2, TRAF3IP2, TRAF5, TRIB2, TRIM44, TRMT112, TSC22D3, TSPYL1, TTC39C, TTC9, TUBA1A, TUBA1B, TUBB, TXN2,
TXNDC12, TXNDC5, TXNIP, UBA2, UBA52, UBASH3B, UBB, UBC, UBE2C, UBE2D3, UBE2E1, UBE2J1, UBE2L3, UBE2L6, UBE2Q2, UFM1, UHRF2, UQCRB, USP38, USP6NL, USP7, VAT1L, VBP1, VDAC1, VDAC2,
VIM, VMA21, VMA22, VPS35, VPS72, VTA1, WBP11, WDCP, WDR36, WDR43, WDR45B, WDR74, WDR83OS, WEE1, WLS, WWC3, XBP1, XRCC5, XRCC6, YARS1, YBX3, YTHDF2, YWHAE, YWHAQ, ZBTB10,
ZC3HAV1, ZCCHC7, ZDBF2, ZFAND5, ZFP82, ZFX, ZNF141, ZNF254, ZNF277, ZNF320, ZNF367, ZNF43, ZNF486, ZNF493, ZNF521, ZNF548, ZNF626, ZNF675, ZNF681, ZNF714, ZNF718, ZNF737, ZNF766, ZNF800, ZNF85,
ZNF90, ZNF91

Study: GSE94849
